# BRD-K23582869_-666_HA1E_6.0_h_10.0_um

Organism: Homo sapiens
Source: Harmonizome dataset LINCS L1000 CMAP Signatures of Differentially Expressed Genes for Small Molecules
Set type: small molecule perturbation
Association: gene-small molecule associations by differential expression of gene following small molecule perturbation
Measurement: gene expression by L1000 assay

Increased expression (78):
- 1060P11.3
- AARS1 (alanyl-tRNA synthetase 1)
- ACKR3 (atypical chemokine receptor 3)
- AKAP12 (A-kinase anchoring protein 12)
- ALDH3A1 (aldehyde dehydrogenase 3 family member A1)
- AMIGO2 (adhesion molecule with Ig like domain 2)
- AOX1 (aldehyde oxidase 1)
- ASNS (asparagine synthetase (glutamine-hydrolyzing))
- ATP1A2 (ATPase Na+/K+ transporting subunit alpha 2)
- C6orf62 (chromosome 6 open reading frame 62)
- CA12 (carbonic anhydrase 12)
- CAV1 (caveolin 1)
- CD200 (CD200 molecule)
- CDKN1A (cyclin dependent kinase inhibitor 1A)
- CEBPB (CCAAT enhancer binding protein beta)
- CHST2 (carbohydrate sulfotransferase 2)
- CMAHP (cytidine monophospho-N-acetylneuraminic acid hydroxylase, pseudogene)
- CRABP2 (cellular retinoic acid binding protein 2)
- CRIM1 (cysteine rich transmembrane BMP regulator 1)
- CXCL12 (C-X-C motif chemokine ligand 12)
- DDIT4 (DNA damage inducible transcript 4)
- DNAJB6 (DnaJ heat shock protein family (Hsp40) member B6)
- EIF5A (eukaryotic translation initiation factor 5A)
- EPHX1 (epoxide hydrolase 1)
- EPS8 (EGFR pathway substrate 8, signaling adaptor)
- FADS1 (fatty acid desaturase 1)
- FCGBP (Fc gamma binding protein)
- FZD6 (frizzled class receptor 6)
- G0S2 (G0/G1 switch 2)
- GALNT6 (polypeptide N-acetylgalactosaminyltransferase 6)
- GPX3 (glutathione peroxidase 3)
- HAPLN1 (hyaluronan and proteoglycan link protein 1)
- HLA-DQA1 (major histocompatibility complex, class II, DQ alpha 1)
- HMGCS1 (3-hydroxy-3-methylglutaryl-CoA synthase 1)
- HMOX1 (heme oxygenase 1)
- HNRNPD (heterogeneous nuclear ribonucleoprotein D)
- IDS (iduronate 2-sulfatase)
- IGFBP5 (insulin like growth factor binding protein 5)
- INSIG1 (insulin induced gene 1)
- ITFG1 (integrin alpha FG-GAP repeat containing 1)
- IVNS1ABP (influenza virus NS1A binding protein)
- KLF2 (KLF transcription factor 2)
- LDLR (low density lipoprotein receptor)
- MFAP5 (microfibril associated protein 5)
- MME (membrane metalloendopeptidase)
- MSMO1 (methylsterol monooxygenase 1)
- MTA1 (metastasis associated 1)
- MUC5B (mucin 5B, oligomeric mucus/gel-forming)
- MYH11 (myosin heavy chain 11)
- NEAT1 (nuclear paraspeckle assembly transcript 1)
- NEFL (neurofilament light chain)
- NOTCH3 (notch receptor 3)
- NPTX2 (neuronal pentraxin 2)
- NRN1 (neuritin 1)
- NT5E (5'-nucleotidase ecto)
- PCK2 (phosphoenolpyruvate carboxykinase 2, mitochondrial)
- PDGFC (platelet derived growth factor C)
- PDGFRA (platelet derived growth factor receptor alpha)
- PLAT (plasminogen activator, tissue type)
- PRKCI (protein kinase C iota)
- RAB29 (RAB29, member RAS oncogene family)
- RAB33A (RAB33A, member RAS oncogene family)
- RAP2A (RAP2A, member of RAS oncogene family)
- RB1CC1 (RB1 inducible coiled-coil 1)
- REG1A (regenerating family member 1 alpha)
- REG1B (regenerating family member 1 beta)
- RHOQ (ras homolog family member Q)
- SCD (stearoyl-CoA desaturase)
- SCNN1A (sodium channel epithelial 1 subunit alpha)
- SLC5A3 (solute carrier family 5 member 3)
- SLC7A11 (solute carrier family 7 member 11)
- SQLE (squalene epoxidase)
- SRC (SRC proto-oncogene, non-receptor tyrosine kinase)
- ST3GAL5 (ST3 beta-galactoside alpha-2,3-sialyltransferase 5)
- TRAK2 (trafficking kinesin protein 2)
- VEGFA (vascular endothelial growth factor A)
- XBP1 (X-box binding protein 1)
- ZBED2 (zinc finger BED-type containing 2)

Decreased expression (38):
- STAB1 (stabilin 1)
- NEBL (nebulette)
- CLIC4 (CLIC family member 4)
- DLK1 (delta like non-canonical Notch ligand 1)
- SLPI (secretory leukocyte peptidase inhibitor)
- S100A9 (S100 calcium binding protein A9)
- MMP7 (matrix metallopeptidase 7)
- FABP5 (fatty acid binding protein 5)
- DACH1 (dachshund family transcription factor 1)
- RPL39L (ribosomal protein L39 like)
- NDN (necdin, MAGE family member)
- SFTPC (surfactant protein C)
- TARP (TCR gamma alternate reading frame protein)
- CHI3L2 (chitinase 3 like 2)
- AUTS2 (activator of transcription and developmental regulator AUTS2)
- VNN1 (vanin 1)
- KCTD12 (potassium channel tetramerization domain containing 12)
- HOXA5 (homeobox A5)
- IKZF1 (IKAROS family zinc finger 1)
- NPY (neuropeptide Y)
- MAP3K5 (mitogen-activated protein kinase kinase kinase 5)
- SPAG6 (sperm associated antigen 6)
- CTSC (cathepsin C)
- SCGB1A1 (secretoglobin family 1A member 1)
- SOCS2 (suppressor of cytokine signaling 2)
- PDLIM1 (PDZ and LIM domain 1)
- CD9 (CD9 molecule)
- CTSG (cathepsin G)
- TLR4 (toll like receptor 4)
- COL4A5 (collagen type IV alpha 5 chain)
- ANXA3 (annexin A3)
- NPAS2 (neuronal PAS domain protein 2)
- SLC44A4 (solute carrier family 44 member 4)
- RELB (RELB proto-oncogene, NF-kB subunit)
- TNFSF10 (TNF superfamily member 10)
- MTCL1 (microtubule crosslinking factor 1)
- HEBP2 (heme binding protein 2)
- ALOX5 (arachidonate 5-lipoxygenase)
